hif2a 16565084 mcf7 lof human gpl2507 gds2761
Homo sapiens, Enrichr library TF-LOF Expression from GEO

Study: GDS2761
Set type: genes differentially expressed after knockdown, knockout, mutation or overexpression of the named gene
Resource: http://www.ncbi.nlm.nih.gov/geo/

Up-regulated or higher (687):
WASF3, ETHE1, DHTKD1, ADAMTS10, MFSD8, GNOMON: HMM8085, GIPC1, CAPS, GI_13376499-S, GI_24308026-S, ATP2A2, CNEP1R1, GI_20336331-A, IFRD2, RDH11, GI_37546517-S, GNOMON: HMM10393, YBX2, UNIGENE: HS.380423, UNIGENE: HS.369608, ABAT, ENPP4, ATP6V1B2, PPP3CB, SGCB,
GI_42659431-S, ZNF337, SP1, GNOMON: HMM21705, PDCD2, UNIGENE: HS.117020, THAP11, UNIGENE: HS.102943, TMEM263, ANKRD46, FILIP1L, NRAS, TOMM34, SLC38A9, GI_21265128-A, PPTC7, GI_20482945-S, RRAGC, IDS, PPP2R2C, ARID3B, GI_37544963-S, UNIGENE: HS.158545, GNOMON: HMM26969, FARP2,
CIPC, UNIGENE: HS.460194, SYP, NSMAF, DHX40, NFKBIE, SHPK, TBC1D20, STAU2, SGK1, RAB5IF, PRKCD, COMMD1, SUGP2, PROSER1, DNAAF10, UBE2R2, TMX1, STMN3, RYBP, MED27, ECE2, GI_31377558-S, GASK1B, CPD,
FBXO4, GI_25777620-A, DCAF8L2, GNOMON: HMM15104, PSMB4, C17orf58, VEZT, UBE2V1, UNIGENE: HS.86663, KIAA0586, TJP2, MOAP1, ANKFY1, MPLKIP, CUTC, GNOMON: HMM28733, GI_22748948-S, LARP4B, BLCAP, RIPPLY3, AURKA, RPN1, TMEM26, NAP1L1, VBP1,
UQCR10, PRC1, GPN1, VRK3, DCUN1D4, GI_42659728-S, GI_41207737-S, OSBPL10, LIPT1, IRAK1, WWC1, GNOMON: HMM26943, TGDS, TTI2, DMPK, GNOMON: HMM26320, MSI2, GNOMON: HMM29868, SH3BP5, NME7, MT1H, SMIM19, DNAJC12, LEPROT, UNIGENE: HS.132568,
GYG1, PLPPR2, UNIGENE: HS.243596, IL13RA1, ATL3, POGLUT2, TMEM115, ZNF322, FBXO42, UNIGENE: HS.462504, ZNF395, ORAI1, H3-4, TWSG1, ZNF800, PBXIP1, GNOMON: HMM32017, KCTD10, SPRYD3, DNER, H1-0, EXOC4, SMPD1, SOCS5, MSI1,
GI_20336263-A, YWHAH, MACIR, GI_38679979-A, SLPI, CDC42SE1, WFDC3, UNIGENE: HS.275269, FAR1, GNOMON: HMM19336, LRP1, NAAA, RAD54L, GNOMON: HMM6292, TNFRSF12A, KIF20A, TOR1AIP1, H2AZ2, MNS1, CYP27B1, EPHA6, STK40, UNIGENE: HS.478669, UNIGENE: HS.438907, ACER3,
COQ5, GIMAP4, MMP25, BAGE4, GNOMON: HMM23120, GI_11036645-S, TAF2, EIF4ENIF1, GNOMON: HMM30305, SPTLC2, NAIF1, GI_37550262-S, EDN1, GI_20534043-S, TIMP3, XKR8, MAP3K5, CFAP141, GNOMON: HMM20378, AKR1A1, SELENON, ZDHHC3, ARFIP2, SRPRB, PBX3,
UNIGENE: HS.356481, SLC39A10, WDR19, SPATA7, UNIGENE: HS.477791, HIC2, TRUB1, GI_8051614-A, ABT1, CNDP2, STOM, UNIGENE: HS.482719, GI_27480580-S, H2AC17, CCDC174, WDR7, ICMT, ALG3, UNIGENE: HS.21177, NKAIN1, GNG5, IRX2, NUP210, UFD1, NAA35,
STK38, COPA, SLC35B1, ATP1B1, OSTM1, TMEM127, CDK5R1, TNF, PCNX1, YTHDC1, PITHD1, UNIGENE: HS.445692, ZCCHC14, CMSS1, RELB, PPP1R3D, GLRX5, FUBP1, COL9A2, GI_42658769-S, H2BC11, EIF4EBP2, AKIP1, DPYSL4, SERPINE1,
ASB9, GNOMON: HMM26855, UNIGENE: HS.371603, UNIGENE: HS.379512, DNAJC14, UNIGENE: HS.158501, TFDP1, LASP1, GI_29729561-S, NOAZFP, ENDOD1, PHLPP2, MGST1, GI_7705756-S, STX2, TMEM248, GNOMON: HMM26902, GNOMON: HMM30964, N4BP2, UNIGENE: HS.434382, RWDD4, GI_37538197-S, GI_29743173-S, CDC45, GRAMD4,
RMDN1, GNOMON: HMM26860, RHEB, LIMCH1, MELK, UNIGENE: HS.506144, GNOMON: HMM1524, SMOX, COPS9, CELSR3, ALDH18A1, SLC25A33, IQGAP1, USP4, GFPT2, FBXW9, ATP6V1A, GI_30147008-S, COTL1, MUC20, CHCHD4, SLC2A13, REEP4, ALKBH5, MSL3,
RAD9B, XPOT, KLC1, EIF1AX, RAB17, UNIGENE: HS.513704, GI_37540447-S, GI_14277695-I, JPT2, MCCC2, UNIGENE: HS.180171, RHNO1, TAF5L, NOXO1, RELL2, NUS1, CNOT9, GNOMON: HMM35341, ILRUN, FBXO33, GI_17975758-A, SRSF5, AP3B2, PJA2, ATOH8,
IGFBP2, FGL1, FZD2, UNC13D, RBM28, GI_33598918-A, RUBCN, GI_42659207-S, PPM1F, GI_22212935-A, CDKN3, ABCF1, GI_37543280-S, LMBR1L, ZCCHC3, CRY2, CDC42BPB, DIRAS1, RGMA, GI_41148533-S, BMI1, GI_37541560-S, GNOMON: HMM25441, DIDO1, YWHAB,
KAZALD1, TMEM9B, SPATA2, ACOX1, UNIGENE: HS.462592, GDPD1, KARS1, GNOMON: HMM20371, PI4K2A, PTGES, UBE2F, GNOMON: HMM26656, RFC3, KLHL8, GI_27735108-S, CSPG5, GNOMON: HMM25150, UGT1A8, UNIGENE: HS.118161, GNOMON: HMM25059, GI_37539880-S, CTNND1, UNIGENE: HS.148637, NCAPD3, HNRNPR,
PKP4, SGPL1, TMEM94, GNOMON: HMM36656, LEO1, CD46, ABHD12, ALDH9A1, ZKSCAN1, CSNK1D, POM121, SLC22A5, SLC25A16, COXFA4L2, SRSF8, UNIGENE: HS.343220, ISG20, CDC123, EPM2A, TRIM8, SEPTIN2, TCFL5, GALT, HEATR6, UNIGENE: HS.461210,
APPL2, H3C14, TLCD3A, CLDN12, GI_21264568-A, HOOK2, TNFAIP2, RNF138, CMBL, NBR1, DST, CDK2AP1, FUCA1, MPRIP, DNM1L, GI_29739701-S, UNIGENE: HS.189955, MYO19, MT1X, MANEAL, H2BC12, UNIGENE: HS.328157, UNIGENE: HS.187199, HOXC13, FAXC,
EPN2, UNIGENE: HS.507263, SSR1, IK, TMEM198, SMAGP, STXBP5, PLEKHA3, GI_18571944-S, S100A14, POLR3C, PPP4R1, GI_29735462-S, UNIGENE: HS.258961, MACO1, STRA13, RIMKLA, GI_37546339-S, PPP1R16A, ADI1, FHIP2A, FAM89A, IGF1R, COG1, STRADB,
GNOMON: HMM23878, XYLT2, FOXM1, PAX4, PGRMC1, ZNF768, GI_31341423-S, KCTD6, HELB, PPP1R3C, CCDC25, SLC44A1, MPZL1, CBFB, UNIGENE: HS.484098, UBE2W, THOC7, UNIGENE: HS.191464, PROK1, RMND1, H1-10, GI_31342255-S, RPN2, RBM24, GNOMON: HMM3305,
SBF1, VAMP7, SPATA31A7, A4GALT, CHN1, GI_22057203-S, GNOMON: HMM29968, PAICS, GI_37563614-S, DUS1L, TOP1, EPS8L1, UNIGENE: HS.437278, GI_37552191-S, UNIGENE: HS.474401, UNIGENE: HS.424657, GNOMON: HMM35645, MYCBP, ZSWIM8, UNIGENE: HS.511285, GNOMON: HMM1830, MAGEF1, PLEKHB2, ATP6V0B, TPRG1L,
STK24, LPCAT3, UNIGENE: HS.522398, ATP6V0C, DUSP8, ZBTB39, RTN2, ZSCAN18, SECISBP2, GI_32130529-A, TTC5, MND1, G3BP1, GI_39930360-S, UNIGENE: HS.475953, GI_41149785-S, DHDH, GI_42658939-S, ETV6, RMDN3, MRPL11, MEMO1, SKP2, L2HGDH, UNIGENE: HS.493308,
SLC6A4, DNMT3B, CDC25A, GNOMON: HMM20050, RPRM, ZNF32, FNBP1, ADSS1, PATL1, GI_9910205-S, ST3GAL5, GI_35493718-I, CAPRIN2, TUBA1A, GNOMON: HMM31579, GI_42655748-S, INHBB, AK3, PABIR2, GI_42659844-S, DSP, GI_42659277-S, GNOMON: HMM26694, NTHL1, SPCS1,
GI_37550488-S, HSPA13, SART3, PSMC4, GI_42656511-S, SLC25A30, ZIC1, B3GNT1, TENT5C, ARHGEF7, PHF5A, DDB1, ZNF777, THBD, CGAS, MAPK8IP1, GNOMON: HMM36304, COG6, UNIGENE: HS.443763, RGS16, MAP3K7, GEMIN5, STX12, GNOMON: HMM18828, PDGFB,
RBM18, ANAPC5, ATP6V0A1, CUL1, UNIGENE: HS.365702, GLS, OTOP2, PEA15, MARCHF3, MAGED2, GNOMON: HMM24179, UNIGENE: HS.472839, POLDIP2, CEBPD, RALA, GI_19718798-A, SPANXD, PAK2, NUDT4, ZC3HAV1, MGST2, TNFAIP3, MEIS2, PPP1R1B, DPY19L1,
MRPL42, NFKBIA, ATRX, GNOMON: HMM23467, GI_34850056-S, CRAMP1, EFHD1, HMG20A, ZKSCAN4, AKR1C1, CABYR, GNOMON: HMM19308, SHOX2, DIAPH2, GI_37574156-I, UNIGENE: HS.19339, STAT3, ILF3, FOXO1, UNIGENE: HS.289455, IPPK, GI_4826967-S, UNIGENE: HS.101007, CCNY, CALU,
S100A6, SRXN1, PRRG4, LONP2, RNF32, SMDT1, FAM222B, ARMC8, PITPNC1, ATXN2L, CHCHD3, TP53BP1, SOWAHC, MCM3AP, ARPC5L, SHTN1, ATG9A, UNIGENE: HS.145560, SQOR, ANO6, NDRG3, ARX, GTF3C4, C6orf136, MIF4GD,
ATP5IF1, UNIGENE: HS.200276, TMEM68, MTSS1, DPY30, POMGNT2, GI_42657490-S, ALG9, TBCA, UNIGENE: HS.135050, MFAP1, UPK2, GI_37546020-S, TAF9, CDK18, ACTR1B, GNOMON: HMM27046, LONP1, ID1, MECOM, GNOMON: HMM25722, NDE1, TFG, EFNA4, BCCIP,
UNIGENE: HS.478941, VTI1B, RAB24, C15orf40, GI_31343332-S, ATF6, DHRS11, MED20, CASP14, GI_8923119-S, GI_37540497-S, TBC1D31
